LJP006 MCF7 24H-torin-1-10
Homo sapiens, Enrichr library LINCS L1000 Chem Pert

Set type: genes differentially expressed after treatment with a drug or compound
Resource: https://clue.io/

Up-regulated or higher (170):
EIF4B, SNHG32, GCC2, NUPR1, TSKU, PDZK1IP1, LMO3, ELF3, MTMR11, KHDRBS1, NBR1, EPCAM, BIK, CBLB, PDLIM5, RB1CC1, ANKRD10, VEGFA, LXN, MT1HL1, KLF5, PARP6, CCNB1IP1, HBP1, ATF4,
CHGB, PILRB, RND3, MT1G, JUND, DDX42, CDK5RAP3, ATF3, DEPP1, LOC388796, TBX3, HSD17B11, NDRG1, H2BC8, IER5, TCFL5, JUNB, WDR45, MARCHF6, SRSF7, FXR1, DUSP5, GADD45B, GBP2, GPATCH8,
KLHL24, GDF15, EIF3D, TCIM, PAN2, GRAMD2B, UTP14A, PDIA5, VCAN, TSC22D3, S100P, SINHCAF, TIPARP, NPIPA1, ATP9A, PDLIM1, PROM1, SERPINF1, ZBTB20, PPP1R15A, EPS8, GOLGB1, MT2A, HSPA6, MT1E,
THBS2, MT1H, KLF6, IRS2, GADD45A, ICA1, APOD, OSER1, KCNN4, HES1, MT1X, HNRNPDL, HOOK2, FHL2, NEAT1, NR4A2, MT1F, TOMM20, WSB1, H2AC6, TBC1D15, ERBB3, KLF10, SH3YL1, STX1A,
LAMB3, PGGHG, MMP7, NFIL3, TGM2, ST6GALNAC5, SPATA20, AQP1, QPCT, BAG6, SIK1, CD55, RALGDS, LETMD1, MTUS1, FOXO4, AREG, EFNA1, KDM3A, PNRC1, MXI1, BAG1, NFKBIA, HERPUD1, ABCC3,
RSRC2, SAT1, SLC7A7, ADAM28, INPP4B, JUN, BHLHE40, RAP1GAP, TPD52, DUSP1, SPSB3, DDIT3, INAVA, CCNL1, DDIT4, LOC399491, SOX4, PLIN2, MARF1, CD44, TF, MAP7, VAT1, SLC12A2, TAF1D,
RIOK3, PKD1P1, SULF1, YPEL5, KYNU, ARHGAP29, IFRD1, ZBTB10, PAEP, ZC3H11A, MAFF, VPS28, TARBP1, PIK3IP1, SOX9, SPRY2, HMOX1, MYC, NPTX2, ADM

Down-regulated or lower (81):
ABCD3 ACOT7 ANPEP B3GNT1 BRCA1 C14orf132 CAPN1 CAV2 CCNA2 CCND1 CDC25A CDC6 CDK1 CDK2 COL5A1 CSE1L DTL ECI2 EFEMP1 ELAVL1 ENO1 EPB41L2 FABP5 FEN1 FGF2
GALE GINS1 GINS2 GTF2A2 H2AX HACD2 HPRT1 ICMT IFITM3 KRT13 LMNB1 LOXL1 MAD2L1 MCM10 MCM2 MCM3 MCM6 MME MRPL12 MYCBP NAT1 PBK PCLAF PCNA PGAM1
PGC PGK1 POLR2L POLR3K PTGER3 RFC3 RIOX1 RRM1 RRM2 S100A7 SELENOT SERPINB9 SHCBP1 SKP2 SNRNP25 SNRPD1 SOSTDC1 SPINK5 SPTSSA STMN1 SUV39H1 TK1 TMPO TMX1 TSPAN6
TSPYL5 TUBB TUBB6 TYMS VRK1 ZWINT
